Gene list: CPC016 MCF7 24H-pd 198306-10.0
Species: Homo sapiens
Database: Enrichr library LINCS L1000 Chem Pert
Set type: genes differentially expressed after treatment with a drug or compound
Resource: https://clue.io/

Up-regulated or higher (143):
- TAF4 (TATA-box binding protein associated factor 4)
- LUM (lumican)
- CAPZA2 (capping actin protein of muscle Z-line subunit alpha 2)
- GTF2H2B (general transcription factor IIH subunit 2B (pseudogene))
- SLC27A3 (solute carrier family 27 member 3)
- C11orf71 (chromosome 11 open reading frame 71)
- PPIA (peptidylprolyl isomerase A)
- GREM2 (gremlin 2, DAN family BMP antagonist)
- TRIM13 (tripartite motif containing 13)
- ULK2 (unc-51 like autophagy activating kinase 2)
- ARID5B (AT-rich interaction domain 5B)
- ASCC1 (activating signal cointegrator 1 complex subunit 1)
- CPD (carboxypeptidase D)
- CPA4 (carboxypeptidase A4)
- CCL25 (C-C motif chemokine ligand 25)
- AMACR (alpha-methylacyl-CoA racemase)
- BIRC3 (baculoviral IAP repeat containing 3)
- DYNC2LI1 (dynein cytoplasmic 2 light intermediate chain 1)
- ADAMTS7 (ADAM metallopeptidase with thrombospondin type 1 motif 7)
- CAV2 (caveolin 2)
- LST1 (leukocyte specific transcript 1)
- CCR9 (C-C motif chemokine receptor 9)
- PRKAG2 (protein kinase AMP-activated non-catalytic subunit gamma 2)
- CEP76 (centrosomal protein 76)
- ITGAV (integrin subunit alpha V)
- SIGLEC8 (sialic acid binding Ig like lectin 8)
- BTF3P11 (basic transcription factor 3 pseudogene 11)
- KAZALD1 (Kazal type serine peptidase inhibitor domain 1)
- CCDC59 (coiled-coil domain containing 59)
- PNP (purine nucleoside phosphorylase)
- FUBP1 (far upstream element binding protein 1)
- FOXC2 (forkhead box C2)
- ADA (adenosine deaminase)
- TLCD3A (TLC domain containing 3A)
- ABCF2 (ATP binding cassette subfamily F member 2)
- TCF12 (transcription factor 12)
- PRCP (prolylcarboxypeptidase)
- NFATC4 (nuclear factor of activated T cells 4)
- AASS (aminoadipate-semialdehyde synthase)
- PROS1 (protein S)
- ZWINT (ZW10 interacting kinetochore protein)
- ITSN2 (intersectin 2)
- RELB (RELB proto-oncogene, NF-kB subunit)
- TAF1A (TATA-box binding protein associated factor, RNA polymerase I subunit A)
- SHB (SH2 domain containing adaptor protein B)
- ITPR1 (inositol 1,4,5-trisphosphate receptor type 1)
- HSD17B11 (hydroxysteroid 17-beta dehydrogenase 11)
- CACNG5 (calcium voltage-gated channel auxiliary subunit gamma 5)
- AVEN (apoptosis and caspase activation inhibitor)
- ARID4B (AT-rich interaction domain 4B)
- INVS (inversin)
- RTN3 (reticulon 3)
- MVB12B (multivesicular body subunit 12B)
- HNRNPM (heterogeneous nuclear ribonucleoprotein M)
- HOMER2 (homer scaffold protein 2)
- CREB1 (cAMP responsive element binding protein 1)
- FCER1G (Fc epsilon receptor Ig)
- CBLL1 (Cbl proto-oncogene like 1)
- JPT2 (Jupiter microtubule associated homolog 2)
- CELF3 (CUGBP Elav-like family member 3)
- WNT6 (Wnt family member 6)
- SLC25A13 (solute carrier family 25 member 13)
- C2CD5 (C2 calcium dependent domain containing 5)
- AKR1C3 (aldo-keto reductase family 1 member C3)
- CACNG4 (calcium voltage-gated channel auxiliary subunit gamma 4)
- DCAF10 (DDB1 and CUL4 associated factor 10)
- AOX1 (aldehyde oxidase 1)
- SNCA (synuclein alpha)
- ITGB2 (integrin subunit beta 2)
- MAIP1 (matrix AAA peptidase interacting protein 1)
- SMNDC1 (survival motor neuron domain containing 1)
- CYP2E1 (cytochrome P450 family 2 subfamily E member 1)
- HNRNPH2 (heterogeneous nuclear ribonucleoprotein H2)
- DCAF6 (DDB1 and CUL4 associated factor 6)
- HEMK1 (HemK methyltransferase 1, mitochondrial release factors N(5)-glutamine)
- ECPAS (Ecm29 proteasome adaptor and scaffold)
- CCDC106 (coiled-coil domain containing 106)
- PPP1CC (protein phosphatase 1 catalytic subunit gamma)
- KIAA0509
- PIGB (phosphatidylinositol glycan anchor biosynthesis class B)
- DDX31 (DEAD-box helicase 31)
- IL16 (interleukin 16)
- ESR1 (estrogen receptor 1)
- PTK2B (protein tyrosine kinase 2 beta)
- GRID2 (glutamate ionotropic receptor delta type subunit 2)
- CDHR1 (cadherin related family member 1)
- USP14 (ubiquitin specific peptidase 14)
- AP1M2 (adaptor related protein complex 1 subunit mu 2)
- DSG2 (desmoglein 2)
- EBNA1BP2 (EBNA1 binding protein 2)
- PTGDR (prostaglandin D2 receptor)
- ANP32A (acidic nuclear phosphoprotein 32 family member A)
- FOXM1 (forkhead box M1)
- IQSEC3 (IQ motif and Sec7 domain ArfGEF 3)
- KLK2 (kallikrein related peptidase 2)
- ATP2B3 (ATPase plasma membrane Ca2+ transporting 3)
- ADCY2 (adenylate cyclase 2)
- PSME4 (proteasome activator subunit 4)
- CALU (calumenin)
- HHLA1 (HHLA1 neighbor of OC90)
- CYLD (CYLD lysine 63 deubiquitinase)
- GAR1 (GAR1 ribonucleoprotein)
- AMDHD2 (amidohydrolase domain containing 2)
- CRCP (CGRP receptor component)
- HNF4G (hepatocyte nuclear factor 4 gamma)
- RNF34 (ring finger protein 34)
- HCRT (hypocretin neuropeptide precursor)
- DPM2 (dolichyl-phosphate mannosyltransferase subunit 2, regulatory)
- FOXRED2 (FAD dependent oxidoreductase domain containing 2)
- ETV2 (ETS variant transcription factor 2)
- COL8A2 (collagen type VIII alpha 2 chain)
- DNAI2 (dynein axonemal intermediate chain 2)
- LMO4 (LIM domain only 4)
- JAG2 (jagged canonical Notch ligand 2)
- PLCE1 (phospholipase C epsilon 1)
- ADH5 (alcohol dehydrogenase 5 (class III), chi polypeptide)
- MAB21L1 (mab-21 like 1)
- EI24 (EI24 autophagy associated transmembrane protein)
- PDE4A (phosphodiesterase 4A)
- ATP2B1 (ATPase plasma membrane Ca2+ transporting 1)
- IDUA (alpha-L-iduronidase)
- BCLAF1 (BCL2 associated transcription factor 1)
- DNAJC6 (DnaJ heat shock protein family (Hsp40) member C6)
- ERLIN1 (ER lipid raft associated 1)
- GAPDH (glyceraldehyde-3-phosphate dehydrogenase)
- ATXN1 (ataxin 1)
- STX1A (syntaxin 1A)
- ASRGL1 (asparaginase and isoaspartyl peptidase 1)
- ADCYAP1 (adenylate cyclase activating polypeptide 1)
- ITGA8 (integrin subunit alpha 8)
- CASQ1 (calsequestrin 1)
- APEX1 (apurinic/apyrimidinic endodeoxyribonuclease 1)
- PAX4 (paired box 4)
- UBQLN2 (ubiquilin 2)
- CYP2W1 (cytochrome P450 family 2 subfamily W member 1)
- UCP3 (uncoupling protein 3)
- TBC1D1 (TBC1 domain family member 1)
- COX16 (cytochrome c oxidase assembly factor COX16)
- PPARG (peroxisome proliferator activated receptor gamma)
- CDC14A (cell division cycle 14A)
- PPFIBP2 (PPFIB scaffold protein 2)
- FBXL12 (F-box and leucine rich repeat protein 12)
- COLGALT2 (collagen beta(1-O)galactosyltransferase 2)

Down-regulated or lower (96):
- BICC1 (BicC family RNA binding protein 1)
- FUT2 (fucosyltransferase 2 (H blood group))
- COL5A1 (collagen type V alpha 1 chain)
- CASQ2 (calsequestrin 2)
- PUS7L (pseudouridine synthase 7 like)
- IL1B (interleukin 1 beta)
- OPLAH (5-oxoprolinase, ATP-hydrolysing)
- PAFAH1B3 (platelet activating factor acetylhydrolase 1b catalytic subunit 3)
- IKBKE (inhibitor of nuclear factor kappa B kinase subunit epsilon)
- NQO2 (N-ribosyldihydronicotinamide:quinone dehydrogenase 2)
- DYNLL1 (dynein light chain LC8-type 1)
- TIMM9 (translocase of inner mitochondrial membrane 9)
- EFCAB14 (EF-hand calcium binding domain 14)
- DYNC1LI1 (dynein cytoplasmic 1 light intermediate chain 1)
- TEDC2 (tubulin epsilon and delta complex 2)
- CDC16 (cell division cycle 16)
- FOLH1 (folate hydrolase 1)
- MAPKAPK5 (MAPK activated protein kinase 5)
- NIBAN1 (niban apoptosis regulator 1)
- ASB8 (ankyrin repeat and SOCS box containing 8)
- GDF2 (growth differentiation factor 2)
- DUSP4 (dual specificity phosphatase 4)
- ANXA2 (annexin A2)
- FERMT2 (FERM domain containing kindlin 2)
- GAS7 (growth arrest specific 7)
- IL1R1 (interleukin 1 receptor type 1)
- CASP10 (caspase 10)
- SACK1E (scaffolding CK1 anchoring protein E)
- VAT1 (vesicle amine transport 1)
- GATA3 (GATA binding protein 3)
- LAMA3 (laminin subunit alpha 3)
- CLSTN1 (calsyntenin 1)
- DBN1 (drebrin 1)
- ANKHD1 (ankyrin repeat and KH domain containing 1)
- ERN1 (endoplasmic reticulum to nucleus signaling 1)
- SCAND1 (SCAN domain containing 1)
- ATP8B4 (ATPase phospholipid transporting 8B4 (putative))
- CDK10 (cyclin dependent kinase 10)
- HLA-DMA (major histocompatibility complex, class II, DM alpha)
- ADGRE3 (adhesion G protein-coupled receptor E3)
- CYP3A43 (cytochrome P450 family 3 subfamily A member 43)
- CASK (calcium/calmodulin dependent serine protein kinase)
- PRAF2 (PRA1 domain family member 2)
- KIFBP (kinesin family binding protein)
- TIMM17B (translocase of inner mitochondrial membrane 17B)
- CR2 (complement C3d receptor 2)
- CREBBP (CREB binding lysine acetyltransferase)
- TRAM2 (translocation associated membrane protein 2)
- ABHD5 (abhydrolase domain containing 5, lysophosphatidic acid acyltransferase)
- ECEL1 (endothelin converting enzyme like 1)
- STAT5B (signal transducer and activator of transcription 5B)
- ARHGAP35 (Rho GTPase activating protein 35)
- FLJ11292
- APP (amyloid beta precursor protein)
- DRD1 (dopamine receptor D1)
- ASMT (acetylserotonin O-methyltransferase)
- RAB31 (RAB31, member RAS oncogene family)
- FXYD3 (FXYD domain containing ion transport regulator 3)
- GML (glycosylphosphatidylinositol anchored molecule like)
- GNAS (GNAS complex locus)
- AMH (anti-Mullerian hormone)
- ANK2 (ankyrin 2)
- AMD1 (adenosylmethionine decarboxylase 1)
- ALAD (aminolevulinate dehydratase)
- ALOX12B (arachidonate 12-lipoxygenase, 12R type)
- ADAM3A (ADAM metallopeptidase domain 3A (pseudogene))
- ARL1 (ARF like GTPase 1)
- TOR1A (torsin family 1 member A)
- TGFBR2 (transforming growth factor beta receptor 2)
- ATP6V1D (ATPase H+ transporting V1 subunit D)
- BMP10 (bone morphogenetic protein 10)
- ARTN (artemin)
- GMIP (GEM interacting protein)
- TFDP1 (transcription factor Dp-1)
- FLAD1 (flavin adenine dinucleotide synthetase 1)
- ADAM5 (ADAM metallopeptidase domain 5 (pseudogene))
- GUCY1A2 (guanylate cyclase 1 soluble subunit alpha 2)
- ATXN7L1 (ataxin 7 like 1)
- JMJD6 (jumonji domain containing 6, arginine demethylase and lysine hydroxylase)
- CCT5 (chaperonin containing TCP1 subunit 5)
- BLCAP (BLCAP apoptosis inducing factor)
- LAGE3 (L antigen family member 3)
- GPX7 (glutathione peroxidase 7)
- COPB2 (coat protein complex I subunit beta 2)
- EGFR (epidermal growth factor receptor)
- EED (embryonic ectoderm development)
- ADRB2 (adrenoceptor beta 2)
- H2BC9 (H2B clustered histone 9)
- DCAKD (dephospho-CoA kinase domain containing)
- CYP51A1 (cytochrome P450 family 51 subfamily A member 1)
- CAPNS1 (calpain small subunit 1)
- ACOT13 (acyl-CoA thioesterase 13)
- PTPRC (protein tyrosine phosphatase receptor type C)
- HTATSF1 (HIV-1 Tat specific factor 1)
- CNOT4 (CCR4-NOT transcription complex subunit 4)
- NUP133 (nucleoporin 133)
